Gene list: CPC002 PC3 24H-BRD-K71726959-10.0
Species: Homo sapiens
Database: Enrichr library LINCS L1000 Chem Pert
Set type: genes differentially expressed after treatment with a drug or compound
Resource: https://clue.io/

Up-regulated or higher (12):
ALDH3A2 DCAF13 CENPN DECR2 BUB1 IFNA2 DPYD AKAP13 AKR7A3 AKR1C3 CYP2A7P1 ATF4

Down-regulated or lower (27):
- IFNGR1 (interferon gamma receptor 1)
- ENPP1 (ectonucleotide pyrophosphatase/phosphodiesterase 1)
- CALU (calumenin)
- NOX1 (NADPH oxidase 1)
- CDC14B (cell division cycle 14B)
- IDH1 (isocitrate dehydrogenase (NADP(+)) 1)
- TMEM230 (transmembrane protein 230)
- TBC1D1 (TBC1 domain family member 1)
- INF2 (inverted formin 2)
- NPAS2 (neuronal PAS domain protein 2)
- KIAA0509
- HOXA10 (homeobox A10)
- EI24 (EI24 autophagy associated transmembrane protein)
- KLK3 (kallikrein related peptidase 3)
- PPP2R5D (protein phosphatase 2 regulatory subunit B'delta)
- LHCGR (luteinizing hormone/choriogonadotropin receptor)
- CTSE (cathepsin E)
- TAPBPL (TAP binding protein like)
- SOS2 (SOS Ras/Rho guanine nucleotide exchange factor 2)
- ATP8B2 (ATPase phospholipid transporting 8B2)
- IPO7 (importin 7)
- HLA-DRA (major histocompatibility complex, class II, DR alpha)
- KTN1 (kinectin 1)
- CXCL2 (C-X-C motif chemokine ligand 2)
- AKR1C1 (aldo-keto reductase family 1 member C1)
- IFT74 (intraflagellar transport 74)
- ALOX5AP (arachidonate 5-lipoxygenase activating protein)
